# ST-014366

Organism: Homo sapiens
Source: Enrichr library LINCS L1000 Chem Pert Consensus Sigs
Set type: genes differentially expressed after treatment with a drug or compound
Resource: https://maayanlab.cloud/sigcom-lincs/#/Download

Up-regulated or higher (246):
RFTN1, CD1E, MCM3, PSMD11, SIVA1, EMP2, ZBTB1, EHD3, MRPS2, LDHB, COL4A6, GPNMB, P3H2, ALOX5, PSCA, TUBB4B, RNASE1, SFTPC, GLS, HS3ST1, SPRR1B, CHIC2, ELANE, CYP4B1, PPP1R3C,
S100A8, SASH3, GATM, PLN, RAB5C, KRT13, MEX3D, ACE2, ATP11B, LAT2, VIM, PTPN13, ADIRF, TLR4, CTBP2, TMPRSS11E, KLK12, CFAP20, HSPB8, CYB5A, NKX2-1, CBX6, PRNP, ADORA2B, PEA15,
RRAS2, ME2, TSPAN8, RADX, CRCT1, TUBB3, ELAVL1, MREG, TXN, ARL5A, CORO1A, DAPK1, UTP6, DKK1, ISOC1, KCNJ16, RRS1, BBOX1, DUOX1, TFEC, TMEM147, MYH11, FABP7, MDFIC, EPS8,
PLK1, DNAJA1, MYBPC1, MSN, SRSF7, TAGLN2, BAZ1A, TCEAL9, SEMA5A, NUDT1, ALOX5AP, RHOH, CITED2, FBXL12, TMPRSS11D, RPL10, HPGD, MAOB, SFTPB, FOXG1, RRAD, TUBB2A, KLK13, CRELD2, SLCO4C1,
USP15, TKTL1, HLA-B, SPINK5, MSMB, CBR3, ADCY2, PSMB8, IFI16, KRT6A, ADAM10, ANXA1, EZR, WNT5A, NOL3, SCEL, LAD1, POPDC3, TPSAB1, POLR2F, FABP3, ATAD2, BPHL, PRTN3, ADSL,
PRR7, GALNT11, AQP3, COPS7A, E2F8, SNX7, CALML3, BTK, E2F5, UPK1B, ASPA, S100A7, SLC47A1, SPRR1A, FABP5, NPRL2, WWTR1, LPCAT1, ADA, CSTA, SRM, NDNF, CDC25A, PTPRZ1, KHDRBS3,
PPP4R1, SLC1A1, BCLAF1, TACSTD2, LMO4, SRSF1, UBE2S, IFNAR1, COL21A1, LMO3, RNF146, PITX2, AHNAK2, SERPINB2, CD59, BPIFA1, ATP6V1D, GRB7, CNN3, IVL, SPAG6, NIP7, CHEK1, UNC13B, PRODH,
PFKP, ANXA10, AP1S1, CLTA, YBX3, HOPX, KCNS3, FCN3, ODC1, SPRR3, HNRNPF, GRWD1, IMPA2, NUP85, BHMT, TGFB3, NEBL, SFTPA2, ZNF395, PTN, CXCL13, EIF5, MMP7, SHB, FHL1,
SCGB1A1, CPA3, GSTP1, SWAP70, TEX10, MCM5, KCNJ15, NOLC1, SFTPD, LAMP3, CLIC4, HPGDS, CREB1, CIAO3, ARHGDIB, RPS6KA2, PABPC4, SPRR2B, SPTLC2, HMGN3, GLI2, CRNN, IL13RA2, HPCAL1, SRC,
SQLE, SUV39H1, TSPAN3, UQCRC2, RGS13, NSMAF, MCM4, KIAA0930, MNAT1, TPSB2, BARD1, SPINK1, MYBL1, FLRT3, EFHD1, GGCT, VAT1, ZDHHC6, GALNT14, NAV3, S100A2

Down-regulated or lower (248):
ABAT, ABCB1, ABHD2, ADAMTS5, ADCY1, AGTR1, AHSG, AMBP, ANKRD10, ANXA3, AOC1, AOX1, APOA2, APOB, APOH, ARHGEF3, ARID5B, ARPP19, ASAP2, ASNS, ASS1, ATP6V1B1, AZGP1, BCL11B, BST2,
C1R, C1S, C3, CA12, CAMK2N1, CCL4, CCL8, CD14, CDC42EP4, CDKN1C, CEACAM1, CELSR2, CFB, CFD, CHI3L1, CHN2, CLDN3, CLIC5, CLTC, CLU, COCH, COL15A1, COL6A2, CP, CPQ,
CST3, CTH, CTSB, CTSK, CXCL12, CYBRD1, CYP1B1, DDIT3, DDIT4, DENND5A, DLD, DLK1, DNAJB1, DNAJB4, DNAJB9, DNAJC12, DNAJC6, EIF4G1, EIF5A, ENPP1, ERLIN2, ESR1, EYA2, FABP1, FBLN1,
FBXO2, FBXO21, FCGBP, FCN1, FGF9, FHIT, FIS1, FKBP1B, FTH1, G0S2, GCH1, GDF15, GLRX, GPA33, GRIA2, GSDME, GSTM3, HBB, HBD, HEPH, HERPUD1, HGD, HIGD1A, HK2, HOXB2,
HOXB6, HP, IDO1, IFITM1, IFRD1, IFRD2, IGFBP1, IGFBP5, IKZF1, IL32, IQGAP2, IRS2, ISL1, ISYNA1, ITGB1BP1, ITIH2, KCND3, KDM5B, KIF1B, KLF11, KLF5, KRT23, L1CAM, LAPTM4B, LCN2,
LEF1, LGALS3BP, LGR5, LITAF, LRIG1, LRRN3, LXN, LY75, MANSC1, MARCKSL1, MBNL2, MCF2L, MCOLN1, MDK, MEIS1, MGLL, MINDY1, MMD, MMP9, MPPED2, MT1F, MT1G, MT1H, MT1HL1, MT1M,
MT1X, MT2A, MUC16, MUC5B, MXRA5, MXRA7, NAMPT, NBPF10, NEFH, NFAT5, NNMT, NPTX1, NPY, NR1D2, NR4A2, NRCAM, NT5E, OLFM4, PCK2, PCP4, PDE1A, PDE2A, PDPK1, PEG3, PENK,
PER2, PHLDA1, PIK3R1, PLA2G2A, PLAAT4, PLAT, PLK2, PLSCR3, PON2, PPM1B, PRDX2, PRKACB, PRKAR2B, PSMD2, PTP4A1, PTPRG, QPRT, RARRES1, RBP1, RBP4, RCAN1, RHOB, RORA, RPS4Y1, RTN3,
S100P, SAT1, SCD5, SCG5, SCGB2A1, SCNN1A, SEC23A, SELENBP1, SELENOP, SEMA3B, SERINC5, SERPINA1, SFRP1, SFRP4, SIDT2, SLC25A14, SLC26A3, SLC7A1, SLPI, SOD2, SORBS1, SOX17, SPRY1, STMN2, SYBU,
SYNGR3, TAC1, TCF7, TCN1, TF, TFF1, TFF3, TGFBR2, TIMM9, TLK2, TMOD1, TMX4, TNFSF4, TSNAX, TSPYL5, TXNIP, UCP2, UGT2B28, UQCRQ, WFDC2, XAF1, ZEB1, ZNF217
